Gene list: TEX14
Species: Homo sapiens
Database: Harmonizome dataset LINCS L1000 CMAP CRISPR Knockout Consensus Signatures
Description: testis expressed 14. The protein encoded by this gene is necessary for intercellular bridges in germ cells, which are required for spermatogenesis. Three transcript variants encoding different isoforms have been found for this gene.[provided by RefSeq, Jan 2011] (NCBI Entrez Gene Database, 56155)
Link: https://ncbi.nlm.nih.gov/gene/56155
Set type: gene perturbation
Association: gene-gene associations by differential expression of gene A following perturbation of gene B
Measurement: gene expression by L1000 assay

Increased expression (250):
CXCL13, POU2AF1, MUC5B, FBP1, PLAAT4, IFI44L, SLC6A14, KYNU, STOM, NUSAP1, NCK1, NELL1, F2R, CP, FGG, SFRP1, DKK1, TACSTD2, LY6E, IL7R, IFI44, ENO2, MOXD1, TFPI, RGS10,
LAMP3, ANO1, GRB14, STAT1, RARRES1, PTGES, CXCL9, AMIGO2, CCL19, LOXL2, KCNN4, KRT7, HPRT1, SLPI, CD2, UBE2J1, COL6A3, COL4A2, CD52, AGR2, TRAM1, TGM2, BST2, EYA2, WNT5A,
TCIM, HPGD, MMP12, SCD, PCLAF, DMTF1, IDO1, CYP24A1, SERPINA1, SPINT2, LBH, KRT19, MMP7, ISG15, GABRP, CD3D, PSMD10, OSMR, CCL5, ABCC3, ZNF185, LTBP1, SEMA3C, TFPI2, LY75,
EPCAM, OAS2, FTH1, SPATS2, DIO2, CRK, MAFB, THOC2, FDX1, GPRC5A, IFIT1, CETN2, CPS1, NLRP2, TBC1D9, CEACAM6, LIMCH1, IRS1, OSBPL9, ITPR3, TXNIP, NR2F2, GLG1, CCR5, KRT17,
NCOA3, FIS1, MZB1, RSRP1, AIM2, UBXN7, LITAF, GZMA, PTCH1, TNC, SIRT3, HLA-DMB, TMEM243, XAF1, SORBS2, LRRFIP1, MMP9, SERPINB9, FYB1, SFTPA2, SLC39A8, MYBPC1, LTA4H, SLIT2, SCAMP1,
TRIM22, PITX1, VAMP8, MX1, CHIT1, TNFRSF17, CCL18, KLF10, CAMK2N1, IFI16, BCAS3, C3, COL5A1, CLEC7A, CHST15, ZKSCAN1, TFAP2C, ANK3, APPBP2, CLPX, HACD1, RIPK4, NQO2, ACTA2, STEAP3,
APOBEC3G, IL2RG, NPR3, FAM8A1, NEBL, WSB1, MREG, MGP, DSP, HLA-DQA1, IFI30, TAPBP, BRD2, MLPH, PLK1, GALNT12, S100P, TUBB6, CITED2, IGF1, HERC6, PRP4K, CD3E, ALDH5A1, FOXE1,
NREP, EIF5A, EIF2S3, TBL1X, AREG, CDA, TMSB15A, TFF1, IL6ST, UBE2G2, KRT13, CSTB, HMGN1, GPNMB, PLXNA1, OAS1, CUX1, ISG20, SFTPB, ADAM28, ZNF281, RDX, JCHAIN, DCBLD2, DNAJB9,
ST6GAL1, P2RY13, MYBL1, UFM1, TUBD1, BIRC3, KRT15, TTC3, KAT6B, SPDEF, ITGA3, IGSF6, CD27, NRGN, PLOD2, VWA8, SSR4, NPTXR, ENPP2, UPF3B, OAS3, ENOSF1, ITGBL1, BPIFA1, CKS2,
CLDN8, DPYD, MDK, RAD51C, ERAP2, MYL6B, CPM, SQOR, DMD, PRNP, BAG1, ATP5MF, HAMP, RALGDS, RCBTB2, HHEX, CAPG, C4BPA, ADORA2B, CYP27A1, CD59, BNIP3L, PLSCR3, GSAP, PALLD

Decreased expression (250):
CD320, STK10, MT1M, AGT, ZIC1, PRUNE2, HSPA1A, CCND2, LGR5, PCCB, SST, AZGP1, ARID4A, RNASE1, MAP7, SPRED2, RNPS1, MT1E, HSPA2, EMX2, POLR2D, BEX1, KANK1, WT1, ABAT,
TCTA, SPON1, PCSK1, CPE, SERPINB2, NSG1, FGFR1, XYLT1, REG3A, CTSG, ARG2, CHD7, MEN1, MUC2, ADIRF, ELANE, GATA6, TGFBR3, GSTA1, ARMCX2, PCOLCE2, CPB1, PCK1, FABP5, ACAA2,
TM4SF1, SPRY1, SOCS2, CASP10, CHAC1, SPINK4, GPRC5B, PMM2, TAGLN, CD34, IRS2, MT1F, GATM, CXCL14, PDGFRA, TSPAN12, CDC20, PLA2G2A, PRTN3, LSM5, TSPAN7, GAB2, MFAP5, COG2, CNN3,
ABCA8, ARMCX1, SCRG1, TOR1A, ID4, SCN3A, CD36, REG1A, RGS16, PCSK1N, PID1, MNAT1, ACOT9, ELOVL1, TCEAL9, POLE2, GRB7, ACSL1, RHOB, PLIN2, PTPRG, SOX9, NDRG4, ANKRD10, GALC,
CLEC3B, FAR2, CLTB, AZU1, MT1X, KIF1A, CRYAB, GADD45A, TSPYL5, TMEM100, FKBP4, GAL, INPP5A, MT1G, LORICRIN, RAPGEF5, CALML3, GIPC2, TYRP1, MT1HL1, CHPT1, SNRPD1, FOSL2, ARHGEF7, HMGCS1,
AQP1, GRIA2, HS2ST1, SUPV3L1, ANK2, CCN2, ABCB1, DCK, RASGRP2, HEBP2, H2BC12, MT3, STXBP6, NPTX2, MYB, CST3, CERS6, PTPRN2, IL17RB, SCGN, B4GALT5, MRPL20, JAG1, GYG1, CLCA1,
PTPRD, REG1B, HES1, LGALS4, GSK3B, DDIT3, MARCHF3, PLCXD1, GDF15, ELN, HDAC9, MEOX2, PTN, LSP1, SUCO, CACNA1A, TUBA4A, OXA1L, JMJD6, ANKRD27, NGDN, DACH1, BCAT2, OLFML3, TUBB2B,
PDZD2, SNX7, LOC283683, GPX3, ABCD3, REXO2, CANT1, FAM107A, TPD52L1, MMP10, RNF144A, KLK5, SLC18A1, FAM110B, PHLPP1, PTPRK, FMOD, CENPE, FASN, QDPR, APOLD1, TPPP3, SC5D, HOXB2, LCN2,
TXNDC9, ADAMTS1, TIMP4, SEMA5A, MYL1, TCF12, CCNE1, PER1, RNASE2, DCN, ARHGAP29, TGFBI, ADGRA3, IL1R1, HSPA6, NEK3, PKP2, KLK8, HSPE1, MPO, MAGI2, CDC7, NFASC, TRIO, SPRY2,
DDX39A, FABP1, RNF43, CAMSAP2, CFP, SOX13, SSX1, TMEM176B, GCG, KEAP1, CLDN16, KRT20, RPS4Y1, APOD, SPOCK1, MECOM, MRPS30, DYNLRB1, BLTP2, CACNA2D2, ABLIM1, TENT5A, ADCY2, FXYD6, HSPA12A
